BRD-K05977355_-666_MCF7_6.0_h_10.0_um
Homo sapiens, Harmonizome dataset LINCS L1000 CMAP Signatures of Differentially Expressed Genes for Small Molecules

Set type: small molecule perturbation
Association: gene-small molecule associations by differential expression of gene following small molecule perturbation
Measurement: gene expression by L1000 assay

Increased expression (15):
ANPEP, AZGP1, BTG3, EMP1, GABRE, H1-2, H2AC6, HLA-DQA1, HMGA1, KCNJ2, LGALS3, MYBL1, PEG10, SGK1, TUBA1A

Decreased expression (8):
ACTC1, HSPB8, IMPA2, LAMB1, LAMP5, S100P, TENT5A, YWHAE
